Organism: Homo sapiens
Source: Harmonizome dataset CM4AI KOLF21J CRISPRi Gene Perturbation Atlas
Set type: gene perturbation
Association: gene-gene perturbation associations by differential expression of gene A following perturbation of gene B
Measurement: gene expression by RNA-seq

Increased expression (253):
PCDHA7, SERPINA11, SERPINA10, HEATR9, OR52A5, PRMT7, BTLA, OSGIN1, OR10A6, DUSP11, FFAR4, OLIG1, CEP295NL, ACTG2, FBXL8, GRXCR1, PLCXD3, COL19A1, TMPRSS11F, HLF, FOLR1, SLC6A18, HTR6, CHADL, FGF21,
GPR55, GPR52, GDNF, NEU4, GRIA2, TSHZ1, HLA-DPA1, RPEL1, LVRN, STEAP4, FAM9B, KRTAP5-2, RNASE1, WAS, SOST, GRM6, CD22, CAPS, PRDM13, GABRA1, TNFSF13, GYPB, PRTG, ZNF790, OR2AJ1,
KCNE1, S100A2, C1GALT1C1L, PTK6, ATOH1, MPO, PITX2, CIMIP2C, GSTT4, VXN, LORICRIN, ANGPTL8, CCDC9B, STYXL2, SELE, OTOF, RAG2, UNC93A, SPATA31G1, TRAPPC3L, MEIOSIN, TMEM225B, EXOC1L, STRIT1, DPEP2NB,
SPMIP8, PRRT1B, CIMAP1D, LINC02798, INSYN1, TMEM238L, MYMK, CFAP73, EZHIP, ALX1, TRPC7, BMP10, CDSN, PLEKHA6, OR11A1, SIM2, GOLGA7B, TMCO2, NR1I2, CD48, ZBTB16, CLDN5, C5orf52, ARL5C, SPAG7,
SAMD11, FOXN4, TBC1D3L, TBC1D3B, SLC2A2, MYL10, CFC1, OR51M1, UBE2QL1, ROPN1, GDF7, LRRC73, ARMC12, NKX2-6, C7orf33, KCNK4, TSNAXIP1, CEL, UTS2B, HAMP, NOG, ZNF703, PRPH, NCR3, FNDC1,
ZNF366, WDFY4, TBC1D21, SCNN1B, FZD1, ZNF750, CST1, PTHLH, LSMEM2, MORC1, LRP2BP, C20orf144, SERPINB13, CCDC185, P2RY11, IGFALS, GOLGA6B, SLC6A12, SNURF, CCDC27, FOXE3, LMOD2, KLF2, IL1A, KLHL6,
ZCCHC12, BTNL9, AQP7, PPP1R14D, CYP1A1, CDHR5, RTBDN, TEKT2, AGXT2, C5AR2, PRG2, CEACAM20, KRTAP9-4, RP1, IFITM10, CXorf58, CLEC18A, ADRA1B, SLC34A3, PSMA8, IL17B, LPO, SFTA2, DCST2, IRX3,
IRX5, MR1, SLC36A2, HAX1, MS4A12, CACNG6, LPA, OPALIN, PRRX1, TECRL, OTOP2, CLCA1, GH1, HMGB4, POTEF, POTEI, QRFP, NUTM2B, AQP1, MYLK2, PCDHAC1, CLCNKA, SYTL4, KCNA5, ARL6IP1,
ALDH3A1, BCAS1, MAEL, LPL, METTL24, FBXL22, CITED2, HBQ1, SLC13A5, CADM1, NCBP3, NBEAL2, BATF2, GNMT, MIS12, TPM1, DYNC1I2, HARS2, POLD4, LRRC58, RGS16, ABRACL, BTNL2, C17orf107, SORL1,
RNF14, TUBB2B, ZNF236, GRIPAP1, SF3A2, CNEP1R1, SRP14, SH3KBP1, OXCT1, PEX11B, CREBL2, SPATA33, UQCR11, MELTF, ACAP1, TTC21B, ELN, HOMEZ, SLC66A3, DDX47, SYNE1, BCL2L11, EEIG1, DLGAP5, GNL3,
CRYBB1, MAP3K8, ORC3

Decreased expression (96):
- H4C12 (H4 clustered histone 12)
- ADAMTSL2 (ADAMTS like 2)
- CRIP1 (cysteine rich protein 1)
- SYCE3 (synaptonemal complex central element protein 3)
- GPRIN1 (G protein regulated inducer of neurite outgrowth 1)
- PRSS21 (serine protease 21)
- TPH2 (tryptophan hydroxylase 2)
- CCR10 (C-C motif chemokine receptor 10)
- TGM1 (transglutaminase 1)
- SLC34A2 (solute carrier family 34 member 2)
- TMEM86B (transmembrane protein 86B)
- LRRC56 (leucine rich repeat containing 56)
- SLC24A4 (solute carrier family 24 member 4)
- SHOX (SHOX homeobox)
- CA9 (carbonic anhydrase 9)
- CXCL2 (C-X-C motif chemokine ligand 2)
- CFAP418 (cilia and flagella associated protein 418)
- RUBCNL (rubicon like autophagy enhancer)
- DDX3X (DEAD-box helicase 3 X-linked)
- LRRC72 (leucine rich repeat containing 72)
- HAL (histidine ammonia-lyase)
- CP (ceruloplasmin)
- MS4A13 (membrane spanning 4-domains A13)
- FAM240C (family with sequence similarity 240 member C)
- TAS2R4 (taste 2 receptor member 4)
- PLEKHG7 (pleckstrin homology and RhoGEF domain containing G7)
- LRRTM2 (leucine rich repeat transmembrane neuronal 2)
- MBLAC1 (metallo-beta-lactamase domain containing 1)
- ADTRP (androgen dependent TFPI regulating protein)
- FRS3 (fibroblast growth factor receptor substrate 3)
- SPATA32 (spermatogenesis associated 32)
- SLC47A2 (solute carrier family 47 member 2)
- ENTPD3 (ectonucleoside triphosphate diphosphohydrolase 3)
- GRIN3B (glutamate ionotropic receptor NMDA type subunit 3B)
- PDZRN3 (PDZ domain containing ring finger 3)
- RBM20 (RNA binding motif protein 20)
- C9orf43 (chromosome 9 open reading frame 43)
- ANKRD65 (ankyrin repeat domain 65)
- FBP2 (fructose-bisphosphatase 2)
- GET4 (guided entry of tail-anchored proteins factor 4)
- LCT (lactase)
- C11orf42 (chromosome 11 open reading frame 42)
- CCL25 (C-C motif chemokine ligand 25)
- STS (steroid sulfatase)
- BHLHA15 (basic helix-loop-helix family member a15)
- CCDC178 (coiled-coil domain containing 178)
- CRTAM (cytotoxic and regulatory T cell molecule)
- KLF12 (KLF transcription factor 12)
- RPS6KA2 (ribosomal protein S6 kinase A2)
- PYGO1 (pygopus family PHD finger 1)
- WASHC1 (WASH complex subunit 1)
- KCTD19 (potassium channel tetramerization domain containing 19)
- CEP85L (centrosomal protein 85L)
- PRKAR1B (protein kinase cAMP-dependent type I regulatory subunit beta)
- PPP2R5C (protein phosphatase 2 regulatory subunit B'gamma)
- PIGK (phosphatidylinositol glycan anchor biosynthesis class K)
- VPS41 (VPS41 subunit of HOPS complex)
- SMIM30 (small integral membrane protein 30)
- DBR1 (debranching RNA lariats 1)
- PHACTR2 (phosphatase and actin regulator 2)
- RAD51B (RAD51 paralog B)
- STX18 (syntaxin 18)
- ATRX (ATRX chromatin remodeler)
- R3HDM2 (R3H domain containing 2)
- RASL12 (RAS like family 12)
- UBA5 (ubiquitin like modifier activating enzyme 5)
- DCUN1D2 (defective in cullin neddylation 1 domain containing 2)
- SPRY3 (sprouty RTK signaling antagonist 3)
- ZNF678 (zinc finger protein 678)
- RAB28 (RAB28, member RAS oncogene family)
- ZSCAN31 (zinc finger and SCAN domain containing 31)
- TSPAN33 (tetraspanin 33)
- TIGD6 (tigger transposable element derived 6)
- TSPAN16 (tetraspanin 16)
- PTPRM (protein tyrosine phosphatase receptor type M)
- TNFRSF13C (TNF receptor superfamily member 13C)
- HAVCR2 (hepatitis A virus cellular receptor 2)
- AUP1 (AUP1 lipid droplet regulating VLDL assembly factor)
- PES1 (pescadillo ribosomal biogenesis factor 1)
- DHFR2 (dihydrofolate reductase 2)
- RFX1 (regulatory factor X1)
- CSE1L (chromosome segregation 1 like)
- SLC25A22 (solute carrier family 25 member 22)
- NUBPL (NUBP iron-sulfur cluster assembly factor, mitochondrial)
- SOX6 (SRY-box transcription factor 6)
- AS3MT (arsenite methyltransferase)
- OCA2 (OCA2 melanosomal transmembrane protein)
- ABHD10 (abhydrolase domain containing 10, depalmitoylase)
- ACTR10 (actin related protein 10)
- STK32B (serine/threonine kinase 32B)
- HIRIP3 (HIRA interacting protein 3)
- ZNF221 (zinc finger protein 221)
- CCNE1 (cyclin E1)
- ILF3 (interleukin enhancer binding factor 3)
- LINC02610 (long independently transcribed non-coding RNA 2610)
- MED4 (mediator complex subunit 4)

Gene list: PIWIL1
piwi-like RNA-mediated gene silencing 1. This gene encodes a member of the PIWI subfamily of Argonaute proteins, evolutionarily conserved proteins containing both PAZ and Piwi motifs that play important roles in stem cell self-renewal, RNA silencing, and translational regulation in diverse organisms. The encoded protein may play a role as an intrinsic regulator of the self-renewal capacity of germline and hematopoietic stem cells. Alternatively spliced transcript variants encoding different isoforms have been found for this gene. [provided by RefSeq, Jul 2010] (NCBI Entrez Gene Database, 9271)
